Organism: Homo sapiens
Source: Enrichr library LINCS L1000 Chem Pert
Set type: genes differentially expressed after treatment with a drug or compound
Resource: https://clue.io/

Up-regulated or higher (39):
ACAD8 AK2 ANAPC5 APEH ARG2 ARMH3 BLK BRD3OS CALY CBX8 CD81 CINP CIZ1 CLCNKB CLN5 CRK CWH43 DIAPH1 EGF EPHB2 FUBP1 G3BP1 ICOS IGF2R ITGB8
ITIH4 KLHL21 LOC100499177 LOX MARS1 OTOF PCBD1 PMS2P5 PNLIPRP2 PSMA2 RAP1GAP TOX4 WASHC4 ZWINT

Down-regulated or lower (49):
ADA2, ADCY2, AGRN, ALDH18A1, APOC4, ARSD, ASGR2, ATP2B1, BAD, BCKDHB, BRCA2, CAPN10, CARTPT, DHX38, DRD3, FAM149B1, GGCX, GUSBP11, H4C4, HAT1, HDGFL3, IGFBP1, KIF5C, LPCAT4, MAPK13,
MMP2, NISCH, PIN1, POLR1HASP, PPFIBP2, PPIA, SERPINE1, TCF12, TMEM50A, ZNF787, ZNF79, ZNF839, ZNF93, ZNHIT1, ZNHIT3, ZNHIT6, ZNRF4, ZP2, ZPBP, ZRSR2, ZSCAN12, ZSCAN16, ZYX, ZZEF1

Set: CPD002 PC3 6H-isocarboxazid-10.0
